Organism: Mus musculus (genes given as human orthologs)
Source: ChEA3 benchmark signatures
Content: genes that go down after a single transcription factor is knocked out, knocked down or overexpressed (GEO study)

Genes (279):
MSANTD3, SLC25A39, SIGMAR1, SRSF2, SYNGR2, CLEC12A, GSTM1, TCEA1, SELENOT, GCA, ZDHHC18, S100A9, LARP1, TMEM97, EIF4G1, SCAMP1, RNF187, TMEM147, FASN, NAE1, H2AC13, H1-2, STK16, NACC1, RPIA,
PGP, TCF12, SLC25A3, GRIA3, HTRA2, COMMD3, SSR2, PTPN7, MLF2, NDST1, DIPK1B, SRM, TRAPPC3, LRRC41, PLAC8, HDAC3, CDC27, MYBBP1A, ERGIC1, ZCRB1, VPS4A, AKT1, ATP6V1G1, LIPG, LRP8,
CCT6A, NKG7, UBAP2L, GYG1, CD81, GMPS, PSMB5, SLC48A1, NDUFC2, ACER3, CYTIP, NABP2, ARSB, CST7, DHCR24, FDPS, PRKAR2A, PAK1, H3C2, FBXW5, AFF4, GATA2, KCMF1, XPO6, SMYD2,
MS4A3, POM121, TBC1D22B, IGFBP4, GAPT, TMEM50B, CRTC2, SLC7A8, EIF4H, B4GALT6, CDK4, UBAP2, GLO1, PDE6D, PLXND1, SLC25A4, TIAM1, H3C10, PRRC2B, HINT1, CSE1L, ROGDI, MTA1, ABL1, SH3BP1,
ABCA2, TTC7B, CDC25A, EXOSC8, PRG2, AHCY, LPGAT1, TOPBP1, DGAT2, CLN6, TMX4, ARL2BP, VARS1, NONO, DSTN, GNB1, H3C11, DESI1, ADGRG3, MYB, XBP1, HDC, MKNK2, EI24, HSPA8,
POLDIP2, PPP6R1, P4HB, MPP1, TFDP1, ELOVL5, LDLRAP1, USP10, CD93, GAK, CLDN25, TOP2B, PRPF8, ZC3H7B, NDUFV2, MAP2K4, FURIN, LPCAT1, PRDX6, MRPL3, MRC1, NUP210, RANBP1, CD177, VAMP8,
AVEN, H2BC7, SURF4, CENPV, TMED3, PPP1CA, PCBP2, WASHC3, SRPK1, RNA28S5, IFNGR1, DENND5A, GID4, ACOT7, GNA12, H2BC6, MGRN1, NDFIP1, H2AC15, PHF2, LBR, NT5C3B, CERS4, TERC, PCBP1,
CERS2, MAST2, HSF1, ELAVL1, GRSF1, DRG1, SGPP1, CYP11A1, SMARCE1, FAR2, CSTB, SLC7A5, MPO, TUBA4A, PLK1, NR2F6, OTUB1, H1-0, H2AC7, ORM1, HSD11B1, CLTB, VPS26B, HYOU1, H2AC4,
H2AX, H2BC14, GATD1, ARHGDIA, H2AC21, CERS5, TLE5, ZMIZ2, CDK2AP1, GPX1, CACYBP, ACTN4, NEDD4, FBXL17, AGPAT2, IDH2, ELOVL1, PTPMT1, H3C3, CYFIP2, SELENON, TBC1D9B, EXT2, UBE2J1, ADA,
IDE, CCNB2, CCL3, SEC24B, PPP2CB, CHPT1, ZMYND11, DICER1, H2BC8, BACE1, ATP5MC3, HSPD1, H3C6, ABHD5, LDHA, TRIM28, EMD, PDCD6IP, NUP50, H4C4, UBE2R2, CPNE3, CLCC1, EPX, RRM2,
UBQLN1, VDAC1, URI1, TBC1D20, AHCYL1, ANKRD52, POLR2F, ETFB, MAN1C1, RAB31, HMGN2, SOD1, PPIC, ACAA2, STARD10, CDK1, POP4, PSMA3, RPS27L, CDCA7, RBBP7, SYCE2, NPEPL1, KDELR1, ELANE,
DAG1, H2AC25, MLX, CTSG

Experiment: ZFX KO MOUSE GSE52416 CREEDSID GENE 1472 DOWN
